Organism: Homo sapiens
Source: Enrichr library Drug Perturbations from GEO
Set type: genes differentially expressed after treatment with a drug or compound
Resource: http://www.ncbi.nlm.nih.gov/geo/

Up-regulated or higher (281):
FGL2, TOMM7, ATP5PF, ERH, RSAD2, SRP9, GBP1, RPS14, RPL9, SEC61G, RPLP1, RPL27, RPS23, GIMAP4, RPS18, MT-CO2, S100A4, ZNF217, NDUFS6, RPS17, GCH1, SAMD9L, OAS1, ELOB, IFIT1,
HSPA8, RPS11, TMEM258, TRMT112, RPL37A, BCL2A1, LY96, TOMM6, IFIT2, DYNLL1, COX7A2, ATP5MK, RPS8, ATP6V0E1, RPL35A, RPL35, RPL41, SELENOF, POMP, S100A8, COX8A, HMGB2, HNRNPA2B1, IFI6, NDUFB1,
COX7B, SCO2, IFI16, LGALS9, CALHM6, SH3BGRL, ABRACL, CSTA, VAMP8, APOBEC3A, IFITM2, EPSTI1, YWHAG, RPS27A, TYROBP, RPS14P3, C16orf54, RPS21, LY86, SERPING1, TRIM22, TMEM123, NDUFA12, ATP5MG, HSPA6,
DDX60, COX6C, CD74, HSP90AA1, LAMTOR4, CX3CR1, RPL37, NACA4P, S100A6, COX6A1, SMCO4, ADAR, SNHG6, SUMO2, FAU, H3P6, COX5B, NDUFB3, IFITM3, FCN1, DPM1, UBL5, S100A9, RNASE2, RPS15A,
SRGN, RPL28, DUSP6, ATP5MF, NDUFS5, ARLN, RPL21, FTH1P5, GNG5, SLIRP, LST1, LAP3, UBE2L6, SIGLEC1, SNRPG, GBP3, ATP5PD, OST4, TYMP, GIMAP6, GLRX, IFI44L, TNFSF10, HSPA1A, RNASEK,
RPL36, STAT2, ATP5F1E, HSPA1B, IFI44, APOBEC3C, RPL31, NMI, EMP3, GCA, RPS25, ISG15, RPL30, S100A12, SERPINA1, RPL27A, CMPK2, TMSB4X, RPS27, PLAC8, XAF1, RPS24, RPL26, MNDA, OAS3,
ATP5MJ, MT2A, MARCKS, RPS7, MX2, FCER1G, BLVRA, BST2, MT-ND3, RPLP2, CCR1, IFITM1, C1orf162, PPIA, RPL38, TIMP1, NOP10, TMSB10, LFNG, IFIT3, PFN1, IRF2, PSMB3, IFI35, UQCRQ,
PSMB9, HNRNPH1, SLC31A2, LYZ, GIMAP7, AIF1, COXFA4, NAGK, B2M, COMMD6, COX6B1, RPS13, S100A11, RPL34, CRIP1, DTX3L, DBI, TSPO, COX7C, CHMP5, MYL12B, TNFSF13B, RPL19, LGALS2, RPL24,
OAS2, HCST, GABARAP, RPL39, LILRB1, UQCR11, CD63, IFI30, RPS19, RPS20, RBX1, CALM2, NDUFA1, RSRP1, UQCRB, MRPS21, ATP5ME, FCGR1BP, FTL, ZNG1A, RPL11, CLIC1, CST3, DYNLT1, RPL36A,
RPL14, PSMA6, HERC5, RPL22, CARD16, RPL23A, RPS12, GMFG, GNG10, MYL6, NDUFA3, RPS15, RPS28, CFD, RPL12, NPC2, LGALS1, RPL32, SRP14, LILRB2, PLSCR1, TMA7, SSR4, PFDN5, TBCA,
MX1, HLA-J, PPIB, SUB1, IRF7, NDUFA13, PSME2, ARPC3, HNRNPA3, CYBA, GSTO1, PSMA4, SAMD9, LOC728825, RPL29, RPS29, CIAO2A, SAMHD1, UBA52, GIMAP8, ZFAS1, PET100, CD52, RASSF3, MT-ATP6,
LY6E, RPL36AL, UBB, UQCRH, UBE2E1, RPL23

Down-regulated or lower (319):
PPT1, CTSS, UBC, HLA-DRB3, KLF10, DCAF6, HLA-DRB1, CORO1C, PTPN6, EIF2A, VIM, SLC25A6, PABPC1, TM9SF2, CNBP, PPP1CC, CXCR4, IQGAP1, PCBP1, ID2, EEF2, PRAM1, CYFIP1, PSAP, RPL8,
ALDH1A1, PI4KAP1, SLC25A5, NBPF9, MYO1F, SULF2, RACK1, LIPA, CAST, CXCL8, ATP6AP2, DDX3X, HLA-DRA, NFKBIZ, NFIL3, OTUD1, MT-ND4, IFNGR1, RGS2, ADA2, TOMM20, GNB1, ZFAND5, ATP6V0B, ITGAM,
HNRNPDL, OAZ1, MAP1LC3B, PABPC3, IRS2, CAP1, CD99, PLP2, ERP29, ATP6V0D1, RPS6, VSIR, JUND, PRKCD, ARHGAP45, NAMPT, APLP2, NPIPB5, HLA-DRB4, CD300LF, HSD17B11, RHOB, YPEL5, VDAC2, BHLHE40,
BZW1, ALDOA, CAT, GDI2, RPS5, NBPF11, NXF1, VAMP3, CDIPT, OAT, RHOA, RTN4, HLA-DPA1, IER5, LDHB, UBXN11, TMEM176B, HMGN1, CCNL1, DDX39B, RAC2, SRSF6, EVI2B, MAFB, CD1D,
HLA-DMB, H3-3B, SLC2A3, CYTIP, IRF2BP2, NFKBIA, FOSB, GNB2, GAPDH, HCLS1, MIR22HG, CSF3R, PLEK, DAZAP2, ANP32B, PTP4A2, ZDHHC7, ATP5F1A, RPLP0P6, PABPC4, RPS3A, RPL6, CAPG, HLA-E, EIF3H,
CD44, CD83, ZFP36, RPL10, MFSD1, KLF6, MT-ND2, RPL15, JUN, ACTB, ZYX, HMGN2, YWHAZ, PGD, EIF4H, RNF139, MRFAP1, OXA1L, RAB5IF, TUBA1B, NONO, CDV3, CD302, HCK, TKT,
RPLP0, JUNB, KLF4, HEXB, HDAC1, NBPF15, DDX5, PTPRC, ARPC5, PPP1R18, SEC11A, TALDO1, YWHAQ, APEX1, HLA-A, RCSD1, CD14, G0S2, LDHA, NEAT1, LCP1, MPEG1, FGR, RPL13A, PHB2,
HLA-DQA1, NOP53, PLBD1, ADAM10, ENO1, MT-CO1, TSC22D3, TNFAIP3, ATF4, DOCK2, YBX1, EIF4B, CPPED1, TGFBI, NPM1, UBE2D3, MOAP1, MYADM, EIF3CL, GNAI2, MIR23AHG, QPCT, EIF3E, LTA4H, BCL6,
COTL1, FTH1, TPP1, RFLNB, RNF19B, MAN2B1, HCAR3, RPL3, EEF1A1, SDCBP, PMAIP1, PGK1, GTF2IP1, RPS4X, PYGL, SRSF2, HLA-DQB1, NCF2, SGK1, UQCRFS1, EIF3D, RPS2, CCNDBP1, EMB, SLC7A7,
CHST15, ARPC1B, UQCRC1, TUBA1A, FBXL5, CS, PGAM1, ALDH2, EFHD2, LOC100133583, ATP5PB, RPL4, PTMA, LYN, PPP1R15A, ARL6IP1, ZNF394, UCP2, AP1S2, RNPEP, CCT8, RPN2, TLR2, CORO1A, LAPTM5,
CDK5RAP3, EEF1A1P9, HNRNPA1, EEF1B2, TMEM167B, HLA-B, RPS3, HIF1A, HNRNPK, RPSA, ARF1, ACTG1, TMEM176A, SDHAP1, ACADVL, NCOA4, TCIRG1, DDX21, IER2, HADHB, NBPF14, TUBA1C, CDC42EP3, SAT1, IER3,
ANXA5, VCAN, HLA-DRB5, EIF3L, ITGB2, ATP6V1B2, DUSP1, EIF1, FOS, CD36, EIF4A1, ARHGAP9, EIF4A2, ASAH1, QARS, IL10RA, BTG1, PPIF, NPTN, ATP5F1B, GNAS, PTDSS1, TMBIM6, RTN3, EEF1G,
NARS1, EIF2S3, PIM3, IRF8, LTAP1, IL1B, CSDE1, EIF3F, MACROH2A1, SLC25A3, SH3BGRL3, ICAM3, PTENP1, RPL5, HLA-DMA, CCL3, SRSF5, EIF3G, PNRC1

Gene list: ubiquinol 9962735 human GSE21351 sample 3448
Study: GSE21351
